Gene list: Circrna Gallbladder Compared Matched GSE100363 1
Species: Homo sapiens
Database: Enrichr library RNAseq Automatic GEO Signatures Human
Study: GSE100363
Set type: genes differentially expressed between conditions of a GEO RNA-seq study

Up-regulated or higher (250):
ABCD1, ACTN4, ADRM1, AGRN, AHR, AIFM2, AJUBA, AMIGO2, ANXA2, ANXA3, ARHGEF18, ARHGEF19, ARHGEF28, ARHGEF35, ARL6IP1, ATP1B1, B3GNT3, B3GNT5, BCAN, BCAP31, BCL2L1, BCL9L, BMAL2, C12orf56, C19orf33,
C1orf116, C1orf226, C6orf132, CALB1, CAPG, CAPN1, CCDC9B, CCND1, CD274, CDCP1, CDH1, CDK2AP2, CDR2L, CELSR1, CELSR3, CLIC1, CLIC3, CLPTM1, CLPTM1L, COA3, COASY, COL7A1, CYP24A1, DAG1, DCUN1D1,
DDR1, DHCR24, DKK1, DNAH11, DPP3, DYNC2I2, EGFR, EHF, EIF6, EPCAM, EPHA2, EPS8L2, ERBB2, ETV4, FA2H, FAM111B, FASN, FOXQ1, FRG1CP, G6PD, GALE, GALNT3, GDA, GDF15, GJB3,
GOLGA2P10, GPR39, GRB7, H1-1, H1-3, H1-5, H2AC14, H2AC4, H2AC8, H2BC10, H2BC14, H2BC7, H2BC8, H2BC9, H3C11, H3C14, H3C15, H3C3, H3C7, H3C8, H4C14, H4C2, H4C9, HEXIM1, HKDC1,
HPCAL1, HPS3, HTATIP2, IDH1, IKBKE, IL18, IMPA2, INHBA, IRAK2, IRS1, ITGA2, ITGA3, ITGB1, ITGB4, ITPKA, ITPR3, JAK2, JUP, KCNK1, KLF5, KLHL5, KRT15, KRT16, KRT18, KRT19,
KRT7, KRT8, KRT80, KRT81, KRT86, KRT87P, L1CAM, LAMB3, LAMC2, LASP1, LEMD1, LGALS3BP, LINC03040, LIPH, LMO7, LRRK1, LRRN4, LSR, LYPD3, MAL2, MAP3K9, MBOAT7, MET, MFSD6, MISP,
MST1R, MYEOV, MYLK, MYO5B, NCEH1, NEDD4L, NHERF1, NHSL3, NIPA1, NPAS2, NPLOC4, NQO1, P2RY2, P3H2, PADI1, PAFAH1B3, PCYT2, PEG10, PERP, PITX1, PKP2, PKP3, PLAUR, PLEK2, PLEKHN1,
PLK2, PLPP2, PLS1, PMEPA1, PON2, PPL, PPP1CA, PPP1R9A, PPP2R3A, PSMB8, PSMD2, PSME2, PTK6, PTPRH, PTPRR, RAB5IF, RASSF7, RFFL, RHPN2, RP1-34B20.21, S100A16, S100A6, SACK1H, SAMD10, SAMD9,
SDC1, SDC4, SEPTIN9, SERINC2, SFN, SHANK2, SHROOM3, SIPA1L3, SIRT7, SLC16A3, SLC25A10, SLC2A1, SLC6A8, SMOX, SORT1, SOX9, SPAG1, SPINT1, SPINT2, SPR, STRIP2, SYNGR2, TACSTD2, TAP2, TGFA,
TGFB2, TK1, TM4SF1, TM7SF2, TMEM139, TMEM92, TNFRSF21, TNIP1, TOP6BL, TOR4A, TRAF2, TRIB3, TRIM29, TUBA4A, UBE2Z, UCN2, UNC13D, VAV2, VCF1, VSIG1, WBP2, WNT7B, ZBTB38, ZNF860, ZPLD1

Down-regulated or lower (250):
AUTS2, RHOU, OLFM1, NHSL2, MSX1, CBFA2T3, BTNL9, RNF122, ADCYAP1R1, SLC2A4, PTPRD, COL25A1, GALNT13, OR7E12P, SNCA, SNTG2, EDA2R, ASTN1, RYR1, TSPAN18, GFOD1, NYNRIN, KCTD15, CRLF1, CD207,
SYNDIG1, EBF3, PRDM16, ROBO3, ESRRB, CILP2, ANK2, NTN1, RSPO2, UNC5C, ARHGEF25, CNTFR, CACNA2D3, ZNF521, EMILIN2, KCNH2, EP400P1, OVGP1, RFPL3S, HSD17B6, MAPK4, CACNB2, RAMP2, ASXL3, KCNA1,
SLC38A3, DAAM2, CACNB4, DLL1, ADCY1, SCN4B, ZNF518B, NFATC1, FLT4, STARD9, MYOM2, ADGRB3, BACH2, CACNA1I, BMP3, SOX8, SLC25A27, ADGRL3, ZNF703, DPYSL4, ACTN2, ZNF423, WASF3, BEND5, FAM156B,
VPS35L, STON1-GTF2A1L, SYT7, ID4, PRIMA1, DIPK1B, GLI3, ACAD11, KAZN, GIPC3, COL6A5, GRIP2, WT1, EYA2, PNMA8A, MCC, SEMA6D, KDM7A, PRKG1, KLF9, FEZ1, LAMA1, SEMA3G, TPPP3, TWIST2,
SUSD5, FGF9, PTH1R, CTBP2P8, TMCC3, OGDHL, CCDC178, RYR2, ADGRL1, CLEC4F, PCDH19, FZD7, BMP6, GREB1, MPPED1, DOCK11, SCN4A, PDPN, GPC5, IFT27, WSCD1, FOXP2, AGPAT4, NKD1, STC2,
TUB, LMOD1, CTIF, GALNT16, DAB1, BOC, DYNC2H1, BCL6B, ZNF853, GNAO1, TRPC1, PNMA2, GXYLT2, SYT2, TMEM255A, JAM3, IGDCC4, MMP16, RIMS4, AXIN2, CDON, CNRIP1, MAGED4B, SLITRK3, RNF125,
ARMH4, EML1, ADD2, KRT222, TMEM100, CCDC3, LDB3, PRDM6, CSRNP3, MAGED4, CHST8, SGSM1, RASL11B, MGAT3, IGF2, EFHD1, SFRP1, HSPB8, CAND2, CRTAC1, SH3RF3, FXYD6, CDH23, AMPH, CRISPLD1,
SLC24A4, TWIST1, NRXN2, PREX2, WNT2B, SMAD9, KLHL14, HOXD8, LHX6, CUX2, MEOX1, NAP1L3, ATP1B2, KIF26A, CHRNA4, HMBOX1, FHL1, SMTNL2, COLEC12, RP11-368J22.2, EBF2, AR, GATA4, KCNJ8, FBXO10,
ALPL, FOXF1, CRABP2, LGI2, TLL1, TBX20, GDF10, SYPL2, NLGN2, C14orf132, LRRC3, TRO, NT5C1A, ARHGAP20, FOXN3, PCDH9, WNT11, FNDC5, STON1, NUMBL, DCT, PNMA6A, FAM229B, GALNT8, AIF1L,
LGR5, EFNB3, KCND3, SLC22A17, HAND2, COL23A1, NOVA2, RAI2, GRIK3, ENPP3, GDF6, NID1, CCDC8, PDZRN3, TLE2, DEPTOR, RHBDL3, PPP1R1A, NRN1, ADAMTS3, KBTBD11-OT1, IGSF21, C1orf21, SLC37A3, ALDH1L2
